Organism: Homo sapiens
Source: CM4AI KOLF21J CRISPRi Gene Perturbation Atlas, Harmonizome

Up-regulated genes (265):
ABCC2, ACTR2, ADAP1, ADRA2B, ADTRP, AKAP14, AKR1D1, ALG10B, ALOX15B, ALPK2, AMIGO3, ANKRD61, ANO3, ANXA10, AOAH, APOL6, ARMH4, ASB11, ATP10D, ATP13A4, BDH1, BPIFB1, BRDT, BTC, BTG4,
C20orf204, C3orf22, CACNA2D4, CAPN14, CBLN1, CCDC149, CCDC163, CEBPA, CELA1, CFAP107, CFAP119, CFAP141, CFAP144, CFAP47, CHRNG, CHST1, CITED1, CLDN5, CLIC2, CLOCK, CMKLR1, CNTN3, COA7, COL1A1, COX8C,
CPB1, CPN1, CRISPLD1, CSAG3, CSNK2A2IP, CSTL1, CT55, CTH, CYBB, CYP2C19, CYSRT1, DDX19B, DENND2D, DLG1, DMBX1, DNAAF6, DNAAF8, DNAH1, DND1, DOK7, DRC8, DUSP26, EBF3, EFHB, ELL3,
ENTHD1, ESR1, ETFBKMT, ETV7, EVPLL, EXOC1L, EYA3, FABP12, FADS6, FAM167A, FAM177B, FAT2, FBXL3, FGF4, FLACC1, FLRT3, FMO3, FPR3, FRK, FXYD2, FYTTD1, GAB1, GATA6, GDPD1, GFRAL,
GJB1, GJD2, GLIPR1L2, GNA15, GPA33, GPR149, GREM2, GSDMA, GSTT2, GSTT2B, HEMK1, HEPHL1, HES3, HMGCLL1, HPCAL4, HS1BP3, IGFBP7, IGFL2, IGHMBP2, IL16, IL17D, IL2RG, ITGA11, ITGAM, ITPKA,
ITPRID1, KASH5, KCNH4, KIRREL2, KISS1, KLK11, KNG1, KRT86, LGALS12, LIPI, LITAFD, LOC107986837, LRRC24, LRRC66, LRRK2, LTB4R2, MAGEB16, MEX3C, MIB2, MMP19, MROH5, MYDGF, NELL1, NFIX, NFU1,
NHLH1, NOG, NPIPB8, NPPA, NXPE1, NXPH3, OOSP1, OR1L6, OR2A12, OR2A14, OR2AT4, OSTN, P2RX7, PAX5, PAX7, PCDHB16, PDZD7, PECAM1, PEX11B, PGM5, PKD2L1, PKP1, PLA2G4E, PLIN1, PNPLA7,
POGLUT1, PPP6R3, PRDM6, PROC, PSD4, PTPN20, QRSL1, R3HDM1, RAC3, RASA4, RAX2, RBM24, RBM25, RBM44, RCN1, RFPL2, RHCG, RNASE9, RNF122, RNF223, RPEL1, RPS6KA4, RS1, RSPH6A, S100A7,
SCARA5, SEMA3D, SERPINB8, SIDT1, SIX2, SKIDA1, SLC30A4, SLC8A1, SLCO1C1, SMIM22, SMIM36, SMIM38, SNAP91, SOWAHD, SOX21, SPATA22, SPDEF, SPDYE2B, SPINK4, SPPL2A, SRSF12, SSTR5, ST8SIA4, STAP1, STRIT1,
SULT2A1, SVBP, SYT15, TBC1D30, TBXT, TCTA, TDG, TDRD15, THSD1, TMEM100, TMEM114, TMEM215, TMEM229A, TMEM275, TMEM31, TMEM82, TMIGD1, TMPRSS7, TNFRSF13B, TRAF4, TRIM16, TRIM17, TRIM31, TRIM68, TTC22,
TYR, UNC13C, UPK3A, UQCC1, VWA3B, VWDE, WNT16, XTBD1, YARS1, ZAR1L, ZC3H12D, ZC3H4, ZNF385B, ZNF547, ZPLD1

Silenced gene: WDR48
